Organism: Homo sapiens
Source: Harmonizome dataset LINCS L1000 CMAP Chemical Perturbation Consensus Signatures
Set type: small molecule perturbation
Association: gene-small molecule associations by differential expression of gene following small molecule perturbation
Measurement: gene expression by L1000 assay

Increased expression (186):
ZMAT3, DCBLD2, NOP16, SPRY2, SPRY4, MRPL24, HSPB6, GRPEL1, KRT23, GAA, ASCC3, JAM2, GAMT, SMYD2, OGFOD1, PAM, AKIP1, NIP7, NHP2, MECR, HNRNPAB, ELP3, UCK2, TSHZ2, C1QBP,
LGALS1, GPR20, FGF5, GSN, DHODH, NES, DUSP6, SERPINE1, PRPF31, TMC7, FGF23, LDHA, NRG2, MYBBP1A, PNPO, PAFAH1B2, STON1, EXOSC5, CRABP2, WDR3, ARRB1, PNO1, TWF2, TNNI1, DDA1,
KCNK3, ADH5, METAP1, PPP1CB, TTPAL, GART, SPRY1, SLC25A32, DNAJB5, PCDHGA3, F2R, MRPS30, F2RL2, TXNL4A, ADAM19, ABCF2, CHRNB3, DCHS1, ATG3, VWA8, MRPL17, C6orf15, RASA3, KCNQ2, MRTO4,
SLC1A7, SEZ6L2, SIGMAR1, TIMM23, PMVK, HTRA2, IER3, MPDU1, FGL1, HYAL2, PCBP4, OPA3, UBL4A, TNNT1, EDA2R, TNS4, MCC, FRMPD1, TSR1, PCBD1, FABP5, ITPRID2, PCSK6, ADCY3, KMT5A,
PCDHGC3, CLPP, PPP1R14B, TIMP1, ERF, GSDME, GET3, MYCBP, ART3, KCNN4, NTM, NREP, PARVA, UQCC1, ACSL5, WSB2, ELAVL2, SUCLG2, RNASEH1, CUEDC2, GNAT2, WWTR1, FTSJ1, G6PC3, CARTPT,
RBMS3, FARSA, RMDN1, PDE3A, MRPL3, PCDHA5, PACS2, SH3TC2, GALK1, KCNK15, AK2, ETV1, FTO, MRPS28, NOS3, ZDHHC24, SLC20A1, BAG1, PSMC3, GPR37, INHBB, ATR, MGLL, PRR4, PDGFA,
RORB, OR2H2, DNASE1L1, SLC17A6, HSD17B8, CTNNA3, GREM2, ABI2, CAVIN1, ZNF428, SRR, FKTN, EXOSC7, UBE2G2, PPA1, IBA57, UTS2, GLTP, FIBP, ST7L, VPS53, ARAP3, BAX, SNCG, BCAR3,
NDUFAF3, NDUFAF1, MAPRE3, SLC50A1, GPR3, DNASE2, PREP, C8B, PLA2G2E, CLIC1, EIF2B2

Decreased expression (185):
ANKRD49, ADNP2, HIC2, IL10RA, HINFP, BANP, TESK2, RESF1, ZNF273, TOP3B, GABARAPL1, DOP1A, SPOP, CBFA2T2, ZNF767P, TNFSF13, CYTH1, ZBTB5, ITCH, PRDM2, CASP9, EZH1, NFRKB, CD2, SPECC1L,
FOSL2, SRPK2, NOL4, ZBTB40, ZNF510, BCR, TCL1B, BRD8, OTUD3, PHGDH, FAM117A, TXNRD1, ALG6, CRY2, ALOX5, STARD3, ANKRD36, SUSD5, LRIF1, PTK2B, WDR19, ZNF506, NPHP4, RALGPS1, TRIM52,
PHF21A, CYB5R3, FAAH, AP3M2, MTMR3, ABHD4, AFF1, SRSF11, RANBP10, PSEN1, LYST, MAPK1, ANKZF1, ZNF672, CUL4B, RLN2, CROCCP2, SETD2, ZNF266, LBH, SELPLG, MCM5, CLCN6, H2AX, CLN3,
FOXJ2, SFI1, ARL6IP1, TBPL1, MRE11, PIK3C3, LGALS8, SIK3, ARL8B, ZER1, SCN3A, IRF1, KIF4A, CLK4, TFIP11, NEMP1, HECTD4, BRD1, ARHGAP17, NEK2, CENPC, RACGAP1, STX3, CMTR1, DGKD,
SUPT5H, C2CD2L, ATG2A, TSPAN15, ZNF267, RNASEL, EPS15L1, FGFR3, SDCBP, BRD4, RRAGA, OFD1, RLN1, UBE2C, MBNL2, ATP6V1E1, GLB1L2, WDR44, ANKMY2, LRP2BP, VPS26A, KDM6A, ARMCX5, TKTL1, SLC16A10,
NKAPD1, TMF1, CEP55, ST7, HMMR, GNE, AP5Z1, KDM5B, NPAT, RIGI, SLC26A10P, ST13, TULP3, TRAPPC11, POLR1D, ZNF3, ABCD4, CLCA1, ERCC5, TARP, ARG2, SYF2, CNNM4, CRAT, KIF22,
MARCHF8, NAXD, TARDBP, CDK13, CENPM, FOXO3, NUP214, NCAM1, GPATCH1, STIL, CEP135, ZSCAN32, UCHL1, GDAP1L1, SQSTM1, CNNM3, TRANK1, BCL11B, NMU, RPL37, BIRC3, RP2, PRKRIP1, ITGAM, PARP16,
MRNIP, ZHX2, CCL5, POLDIP3, PRUNE1, PRDM10, YIPF1, MARF1, GFOD3P, EIF3L

Gene list: cinchophen
